Organism: Homo sapiens
Source: Harmonizome dataset NIBR DRUG-seq U2OS MoA Box Gene Expression Profiles
Set type: drug perturbation
Association: gene-drug perturbation associations by differential expression of gene following drug perturbation
Measurement: gene expression by RNA-seq

Increased expression (298):
MT2A, TIMP1, CDC20, TAGLN, TGM2, HSP90AB1, MT1E, PFN1, PDLIM4, HRNR, CSRP1, SMAGP, DTYMK, CSNK2B, SNRPB, C11orf24, EIF6, VGF, KRT18, SDC4, NOC4L, UPP1, CCNI, INSL4, CLIC1,
ADRM1, ETV4, NNMT, SRMS, HMGA1, GAPDH, RPS19BP1, MRPL12, SLC3A2, TSPO, MYDGF, EIF5AL1, LINC02762, PLEC, GALE, FOXD1, TOMM40, PPDPF, TIMM13, PHC2, KIFC3, KRT17, SYTL3, VPS28, PES1,
MRPS34, PHLDA2, MTLN, NOP16, CLTB, RHOF, TMEM147, SLC52A2, ZYX, BOP1, RANGAP1, BCL2A1, SSR3, RUVBL2, SRRT, MT1H, RHOG, SPNS1, PRELID1, TIMM44, PFDN2, BUD31, KRTAP2-3, RPS2, NOP10,
EPHA2, COX8A, RSL1D1, SLC25A37, VAPA, ATP5F1D, TMSB10, PYCR1, AURKAIP1, YDJC, GRINA, RPS15, ARFGAP1, IFRD2, EIF4EBP1, BUD23, NAA10, PGP, CCL3, RHOC, SH3BGRL3, ZNRD2, DCTPP1, NME1, PLAUR,
PIM3, MAP2K3, ARPC4-TTLL3, CIB1, FARSA, LY6E, HMOX2, EXOSC4, RPL29, KRT34, LSM7, MCRIP1, PSMB3, POLR3H, RNF145, PLOD3, EMILIN2, YIF1A, PXDN, FKBP2, FOSL1, SLX1B, COPZ1, EIF3C, ITGA3,
COTL1, KCNN4, NOP56, NPDC1, MRPS2, NDUFB9, KISS1, IL11, ERCC1, IMPDH2, NLE1, UBTD1, MRTO4, RANBP1, EIF3G, NUDC, SNRPB2, ATP6V0B, ARF1, SEMA7A, CLMB, FAAP20, MFSD2B, PCSK7, INF2,
NOC2L, HSD17B10, CLPP, CIAO2B, TAF10, CCDC85B, NHP2, GADD45GIP1, RPL31, FOSB, RRP7A, AGPAT2, IRAK1, MT1X, MRPL4, TSSC4, CTPS1, TMED3, MAPKAPK3, ITGB5, C8orf82, UBE2S, OGFR, ZNF593, PSMB6,
METTL26, ARC, AVPI1, RFTN1, POLR2C, PQBP1, PIEZO1, NOB1, NELFB, PHB2, ITM2C, IL18, DDX39A, C8orf33, S100A2, LSR, MAP7D1, RRP9, SSBP4, NTMT1, RACK1, DESI2, SPHK1, RPL18A, ITPRIP,
NDUFAF8, MYL2, DPH2, DUSP2, CCNB1, FASTKD4, MPG, BCAP31, WDR74, CENPT, GUK1, MCAT, LSM10, AUP1, CD151, CD63, AAR2, SSR4, AP2S1, MAPKAPK2, NIBAN2, NEDD4L, DMKN, RPS9, SELENOM,
LAMTOR1, TEAD4, IFITM2, TIMM50, SLCO4A1, WDR1, PTRH1, BAD, SCO2, MZT2B, GPATCH4, TRAF1, TRAP1, RNF123, HSPA8, FBXW5, PPIB, IMP4, MMP9, PELP1, APBA3, SMTN, DVL1, DNLZ, GSTO1,
RAC2, SAA2, NLRP3, CSNK1E, CD44, PDRG1, RPLP1, CCDC86, RABEPK, FUS, RRP1B, DNMBP, MRPS25, DDX39B, SNRPD2, SLC66A2, IPO4, CDH4, TMBIM6, TACC3, MZT2A, GLRX, COMT, RPL37, MRPL41,
CCN2, PRMT1, TPST1, ILKAP, RPL28, BLOC1S1, BCL2L12, CBARP, NPM3, TUFM, CISD3, SCAND1, DERL1, AGO2, PLK3, GRWD1, AXL, RAPGEF1, RPL37A, TRAPPC10, MIIP, S100A6, DOHH

Decreased expression (295):
TPM1, PDLIM1, TMSB4X, CPA4, DHRS2, HSPA1A, PCLAF, BEX3, NDN, BMP4, CLPTM1L, ZXDB, SCD, CALM2, RRM2, TOP2A, TPT1, CXCL14, ARL6IP1, TNS3, EDN2, APOBEC3B, MAGED1, LOXL4, DUT,
GNAS, ALOX5, MAB21L4, RHOBTB3, BEST1, MINDY4, AP1M2, STMN1, GABARAP, SDC2, WNT11, LAMA5, ERG28, RPL5, TMEM37, TRIR, YWHAQ, MCM3, CUL4B, UGP2, NREP, CDK1, MUSK, CLDN4, NAP1L1,
ACKR3, RPS4X, EEF1A1, CDC42EP3, GLS2, GADD45B, RPS12, CDK2AP1, PCLO, MTHFD2, PPIC, PALLD, STARD4, TMSB15B, ATP6AP1, PXMP2, S100A10, NUDT11, C1orf198, CYB5A, CTSL, SMIM29, GLO1, TYMS, PLCXD1,
KHDRBS1, FSTL1, YWHAZ, NEFL, PUM2, NCOA4, IDH1, TMEM45A, KPNA2, CDC25C, PAPSS1, CAMK1D, TMEM106C, PINK1, SUMO2, LMCD1, TNNI3, GNAZ, WFS1, COA5, RIMS3, MAP1B, NMT2, RNF187, DDX17,
TRIM16, CSDC2, MCMBP, TOMM70, RPS6, AP3S1, CCNG1, ZMIZ1, SERPINB6, SOAT2, SHOC1, ZNF45, SMARCA1, PLCD1, GINS2, PLK2, RPS20, CNN3, IRF2BP2, SSC4D, ZNF133, SLC39A11, MRPL48, LRRC37B, UXT,
GSN, TMPO, RNF138, VMP1, ITSN1, TM7SF3, NDUFS1, TMEM14A, ELOVL5, LARP6, P4HA2, LDLRAD4, CCNL2, RAB26, RTKN2, IMPA2, TCAIM, KTN1, RASSF4, EPB41L3, RPS27L, NCKAP1, NSF, RPS3A, ENO2,
CIRBP, ELOVL6, SLC38A2, PDPN, BNIP3L, ARL3, SYNGAP1, CEP57, ZNF467, SRSF2, KCNMB4, SPARC, MORF4L1, TCP11L1, PPP1CC, CANX, MSMO1, MAGED4B, RPS27A, RHOBTB1, TNFSF9, NRG1, GGPS1, ANXA7, MCM6,
TSC22D1, PTPN3, SMAD6, PGK1, CLU, CDC45, SNX6, RPL6, HBP1, DCBLD1, DERA, DSN1, SND1, GSKIP, RBP1, CDKN1B, RAB33B, FADS2, SLC25A15, CDKN2D, ESCO2, NFKBIA, TENM3, TPGS2, UBA3,
UBA2, L3HYPDH, CENPM, MPC1, FAM217B, GPX8, EID1, NXN, JUND, KANSL1, SACK1D, NEURL1B, STAU2, PGRMC2, RBM3, MRPL33, CAPZA2, SPIRE2, ZNF347, EIF3L, PRDX3, VLDLR, KIF3C, DYNC1LI2, EHD2,
PEX2, MKKS, CSRP2, MOB1A, MELK, GSTM4, LPCAT3, TRRAP, RAB14, ASIC1, SEPTIN3, NEDD4, B2M, ATRX, SUN3, ERBIN, RARRES2, APOLD1, GDNF, HES6, ARL4C, MN1, ELAVL1, AHNAK2, SKA2,
HAPLN1, CRYAB, RPL23, FBXO2, CDC6, TP53INP2, MLLT11, SFR1, EIF4G2, MED19, SQLE, SRSF3, PHGDH, BRK1, GGH, NAPG, PPCS, TIMP3, TRA2B, RNF20, MUC1, AXIN2, MAGEF1, ARPP19, AKIP1,
DIPK1A, SMPDL3B, LACTB, ABLIM1, ZNF404, RPL9, ACTR10, RPL11, NCOR1, PIF1, LRRN2, EIF4E, OLFML3, IL31RA, GABARAPL1, PIDD1, AMPH, DDIT4, KREMEN2, GOPC

Gene set: CA-48-JF51_1uM
Dose=1uM, 2-Hexynyladenosine, Adenosine A2A Agonists;Adenosine A3 Agonists targeting ADORA2A, ADORA3 (Novartis, 10020580)
Link: https://pubchem.ncbi.nlm.nih.gov/compound/10020580
